Organism: Homo sapiens
Source: Harmonizome dataset LINCS L1000 CMAP Chemical Perturbation Consensus Signatures
Set type: small molecule perturbation
Association: gene-small molecule associations by differential expression of gene following small molecule perturbation
Measurement: gene expression by L1000 assay

Increased expression (257):
NR3C1, MCOLN1, CLDN15, SPP1, YIF1A, YJU2B, SSR2, ZFPL1, CDK6, ANKLE2, SLC3A2, EN1, CBY1, TRAF1, DNAH9, EIF4EBP1, PCK2, TMEM214, DHDDS, SLC7A11, TMPRSS4, CCR7, OVOL2, EIF3D, GVINP1,
UGT2B17, EPHB2, HTRA2, POLR3D, TMX2, YIPF2, CXCL5, PCDHA3, CREB3L2, SPHK1, CD6, SCAMP3, IARS2, FASTK, STAC, MTHFD2, PLK1, CHODL, MSLN, NSUN5P1, RUNX3, CD34, LUC7L, HPGDS, C1orf116,
RHOT2, DPAGT1, HMMR, SIL1, VGLL4, CEBPB, POM121L2, KLK10, PEX12, SEC13, GYPC, ABCG1, TMEM100, CIITA, RARRES1, TAFAZZIN, SSUH2, BMP6, KLK7, ZNF862, SEC61A1, MTHFR, FST, ACACB, KIF17,
NSUN5, IKZF1, ITK, FERMT2, ALOXE3, OSGEP, PTPRN2, MUL1, DNAJC10, CD36, PRPF6, NUCB2, CHRNA2, CDK3, CIAO3, GRB10, DOK5, CUZD1, CLIC5, ERCC1, RBM19, PSAT1, NPR1, SIRT6, MARS1,
BCL11B, BAIAP3, NOTCH1, PLEKHS1, CD40LG, TMEM187, CLCC1, AUP1, GIMAP5, ELF5, DRD2, TRAT1, THADA, MTERF4, VWA5A, PPP3CC, STAG3, PTGER2, SDF2L1, CDK5RAP3, NAT9, PDPN, FKBP2, B3GAT3, DNAJC11,
QTRT1, KLK8, NRTN, ROBO1, LAMB3, NFRKB, DOCK4, TLR7, FOXD1, EPHB6, TIMM44, HCLS1, CD180, RHO, NNMT, CLCN7, MAVS, CCR2, ATAD5, PEX14, KLF12, DNAH7, KLK5, UNC5B, OSMR,
SLC18A1, COLQ, DDC, MANF, TNFSF14, TYMS, ATP6V0A2, ADAMTS13, GGA1, MLH1, HDAC11, EFNA5, ICOS, ADTRP, METTL17, EDA2R, BEST1, GPR171, PLIN1, GOLT1B, TRMO, TNFRSF17, GOSR2, MARCHF3, PDE6G,
TCTN1, TBX19, POP5, REEP4, ERCC5, SEL1L, SIRPG, TXNDC15, AK1, MADCAM1, GMPPA, CXXC1, LONP1, GNG11, MEF2C, PTGDR, POR, TGFBI, FAHD2A, SPSB3, SPAG6, RCL1, KRT9, FLAD1, SF3B5,
RUSF1, TCF7, FAM50B, RNF122, JHY, CDHR1, KDELR3, TJP3, FASTKD1, NDC1, SLC43A3, ZNF202, PPP1R13B, CHRNB2, RANGAP1, PCNA, AMHR2, NLRX1, PCDHB13, SARS1, TSGA10, ENGASE, NFIB, GPAA1, IMPG2,
ZMYND10, BMI1, CHRDL1, PALMD, AKR1B1, HOOK2, SNHG3, GAS6, MDFIC, SIK1, TCIM, MIEF1, GOLGA5, UTP11, EEF2KMT, DYNLL1, CDX1, DPH5, LPIN1, WRN, COQ4, SLC22A3, ACR, HS3ST3A1, TNMD,
RGS9, MIS12, BICDL1, MAN2C1, KRT17, FOXC1, CCNL2

Decreased expression (245):
C2CD5, ATP6V1D, PLBD1, RBM4, RAP1GDS1, UGT8, POLR2I, ETNK1, METAP1, RAP2C, FBP1, TUBB4A, KANSL1L, FAM131B, NT5DC3, FABP3, MARCKSL1, UBA6, HDAC1, RAB31, PGAM1, CA11, ENOPH1, INHA, VTI1B,
PLEKHB2, TSPAN5, RAB15, DCAF6, WASF1, ECM1, RAB11A, DNM3, ANKRD34C, MAGI1, PPM1H, DIAPH2, SULT1C2, C9orf78, TNF, FRS2, CSDC2, SERPINI1, REEP1, ATP1B1, DUOX2, CCNE2, CTNNBL1, SLC12A5, TBC1D9,
UBE2N, PLEKHA5, KRT13, GAD1, SIRT3, PYGL, CMAS, AOC1, MSRB1, CAND1, RAB29, DMXL2, SNAP91, CAPG, MOBP, SORD, NHERF1, NCF1C, AMFR, DNMT3B, RHCG, GCHFR, TBL1XR1, CD9, HK2,
BSN, AFF1, P2RY2, EPS15L1, VSNL1, GPD1L, DNA2, CLIC3, SUMO4, GLUD1, STYK1, SNX10, RASSF2, WASHC4, ALDOC, ASIC2, SH3GL2, RGS7, PGCKA1, BTBD8, TPD52, SLCO4A1, MLLT11, CDKN1C, MRPL36,
AP3S1, KRAS, TCFL5, RUFY3, PRDX1, CTSZ, ALAD, GNAS, GLO1, SSH1, SLC6A8, TALDO1, GRSF1, TBC1D1, GM2A, AMPH, DIRAS2, USP46, KCND2, HPN, NAGA, CDH16, YEATS2, RHOA, ECHDC3,
TTC39A, CEACAM7, RAB5B, PRP4K, ATP11A, MANBA, SUCLG2, HSD17B4, NPTN, SPRR3, NDUFB4, PARD6B, ACTB, CADPS, STAU2, TM9SF4, NLGN1, JARID2, KDM6A, SCAPER, RCAN2, MAP6D1, ZDHHC7, GATM, ASIC1,
SMS, ADCY1, CERS6, PLEKHA2, PPFIA4, RUBCN, SLC5A12, RIDA, IFITM1, SLC2A1, ZNF804A, OGDHL, HPCAL4, PYGO1, ALDH1A2, TCL1B, BRSK2, RIT2, NKX2-2, MRPL48, GRM1, ZNF516, LTA4H, ZHX3, ANXA2,
GABRA1, MEG3, SLC22A6, KCNQ1, ANXA4, SHOC2, DLG2, URI1, COPS4, ABHD6, BCAS1, ABAT, DLG1, AAK1, GABARAPL1, ATP7B, FOXI1, IFITM3, TBC1D30, CYFIP2, SPAG4, G3BP2, MAP3K1, COX6B1, HSDL2,
SLC17A6, SERPINB4, DYNLT3, GRIA3, RAPGEF4, TEAD3, RNF8, ERC1, SEMA4A, HS3ST1, EMILIN2, AGT, NLGN4X, MOG, ANXA10, ACSM3, PLIN2, FAM234B, INTS13, FRYL, CTSB, HAND2, AMD1, CTSH, CA12,
EXOC6B, STX6, TFDP2, ABCA2, CCDC69, MED14, TNFSF12, UBE2W, EHD4, PTGER3, SCN2A, CYP11A1, HES1, ACAA2, POP1, PBX2P1, ZNF165, ERO1A, STAT5B, PRKAA2

Set: BRD-K51323894
